Salicylic acid_KATO III
Homo sapiens, Harmonizome dataset Tahoe Therapeutics Tahoe 100M Perturbation Atlas

Salicylic acid perturbation in KATO III cell line (Tahoe Therapeutics)

Set type: drug perturbation
Association: gene-drug perturbation associations by differential expression of gene following drug perturbation
Measurement: gene expression by RNA-seq

Increased expression (100):
- LMO7 (LIM domain 7)
- SPTBN1 (spectrin beta, non-erythrocytic 1)
- FAT1 (FAT atypical cadherin 1)
- FGFR2 (fibroblast growth factor receptor 2)
- CEMIP (cell migration inducing hyaluronidase 1)
- VEGFA (vascular endothelial growth factor A)
- PLEC (plectin)
- MYOF (myoferlin)
- HYOU1 (hypoxia up-regulated 1)
- MYH9 (myosin heavy chain 9)
- PPP1R15A (protein phosphatase 1 regulatory subunit 15A)
- GDA (guanine deaminase)
- CTBP2 (C-terminal binding protein 2)
- AKAP13 (A-kinase anchoring protein 13)
- SEPTIN9 (septin 9)
- DSPP (dentin sialophosphoprotein)
- MBNL2 (muscleblind like splicing regulator 2)
- SH3RF1 (SH3 domain containing ring finger 1)
- PTPRK (protein tyrosine phosphatase receptor type K)
- FNDC3B (fibronectin type III domain containing 3B)
- HNRNPA1 (heterogeneous nuclear ribonucleoprotein A1)
- APLP2 (amyloid beta precursor like protein 2)
- ATXN1 (ataxin 1)
- ADAM9 (ADAM metallopeptidase domain 9)
- ANXA11 (annexin A11)
- CEMIP2 (cell migration inducing hyaluronidase 2)
- SMAD3 (SMAD family member 3)
- MGAT5 (alpha-1,6-mannosylglycoprotein 6-beta-N-acetylglucosaminyltransferase)
- GMDS (GDP-mannose 4,6-dehydratase)
- HUWE1 (HECT, UBA and WWE domain containing E3 ubiquitin protein ligase 1)
- CAPN8 (calpain 8)
- YAP1 (Yes1 associated transcriptional regulator)
- HNRNPA2B1 (heterogeneous nuclear ribonucleoprotein A2/B1)
- CTNND1 (catenin delta 1)
- VMP1 (vacuole membrane protein 1)
- EIF4G1 (eukaryotic translation initiation factor 4 gamma 1)
- CNOT1 (CCR4-NOT transcription complex subunit 1)
- DST (dystonin)
- ASAP2 (ArfGAP with SH3 domain, ankyrin repeat and PH domain 2)
- STK24 (serine/threonine kinase 24)
- TIPARP (TCDD inducible poly(ADP-ribose) polymerase)
- AHNAK (AHNAK nucleoprotein)
- SEL1L (SEL1L adaptor subunit of SYVN1 ubiquitin ligase)
- SNX9 (sorting nexin 9)
- IGF2BP2 (insulin like growth factor 2 mRNA binding protein 2)
- TJP1 (tight junction protein 1)
- SLK (STE20 like kinase)
- ECT2 (epithelial cell transforming 2)
- EIF4A2 (eukaryotic translation initiation factor 4A2)
- PMM2 (phosphomannomutase 2)
- AFDN (afadin, adherens junction formation factor)
- CCNL1 (cyclin L1)
- NFE2L1 (NFE2 like bZIP transcription factor 1)
- POTEF (POTE ankyrin domain family member F)
- LURAP1L (leucine rich adaptor protein 1 like)
- MYO5B (myosin VB)
- CYP3A5 (cytochrome P450 family 3 subfamily A member 5)
- OSBPL10 (oxysterol binding protein like 10)
- GCLC (glutamate-cysteine ligase catalytic subunit)
- SLTM (SAFB like transcription modulator)
- HIVEP2 (HIVEP zinc finger 2)
- TNRC18 (trinucleotide repeat containing 18)
- DDX6 (DEAD-box helicase 6)
- ITGB1 (integrin subunit beta 1)
- LHFPL2 (LHFPL tetraspan subfamily member 2)
- RASEF (RAS and EF-hand domain containing)
- MACF1 (microtubule actin crosslinking factor 1)
- CTNNA1 (catenin alpha 1)
- USP9X (ubiquitin specific peptidase 9 X-linked)
- SPTAN1 (spectrin alpha, non-erythrocytic 1)
- EIF4B (eukaryotic translation initiation factor 4B)
- TCF7L2 (transcription factor 7 like 2)
- TMF1 (TATA element modulatory factor 1)
- IGSF9B (immunoglobulin superfamily member 9B)
- NCOR2 (nuclear receptor corepressor 2)
- SIK3 (SIK family kinase 3)
- MGAM2 (maltase-glucoamylase 2 (putative))
- TPM3 (tropomyosin 3)
- TXNRD1 (thioredoxin reductase 1)
- ANXA1 (annexin A1)
- SFPQ (splicing factor proline and glutamine rich)
- RPN1 (ribophorin I)
- EZR (ezrin)
- KDM6A (lysine demethylase 6A)
- SGMS2 (sphingomyelin synthase 2)
- ASPH (aspartate beta-hydroxylase)
- ANO6 (anoctamin 6)
- KCNIP4 (potassium voltage-gated channel interacting protein 4)
- GULP1 (GULP PTB domain containing engulfment adaptor 1)
- NUMA1 (nuclear mitotic apparatus protein 1)
- ITGA6 (integrin subunit alpha 6)
- DHX15 (DEAH-box helicase 15)
- BCL2L1 (BCL2 like 1)
- HELZ (helicase with zinc finger)
- RBM39 (RNA binding motif protein 39)
- CLTC (clathrin heavy chain)
- DOCK5 (dedicator of cytokinesis 5)
- NEDD4L (NEDD4 like E3 ubiquitin protein ligase)
- EIF4G2 (eukaryotic translation initiation factor 4 gamma 2)
- CARMIL1 (capping protein regulator and myosin 1 linker 1)

Decreased expression (100):
- NPSR1 (neuropeptide S receptor 1)
- GAPDH (glyceraldehyde-3-phosphate dehydrogenase)
- TPT1 (tumor protein, translationally-controlled 1)
- TMSB10 (thymosin beta 10)
- PTMA (prothymosin alpha)
- RPL35A (ribosomal protein L35a)
- HSP90AA1 (heat shock protein 90 alpha family class A member 1)
- EIF1 (eukaryotic translation initiation factor 1)
- RPS6 (ribosomal protein S6)
- AGR2 (anterior gradient 2, protein disulphide isomerase family member)
- HSP90B1 (heat shock protein 90 beta family member 1)
- RPS25 (ribosomal protein S25)
- S100A6 (S100 calcium binding protein A6)
- HSD17B12 (hydroxysteroid 17-beta dehydrogenase 12)
- ATP1B1 (ATPase Na+/K+ transporting subunit beta 1)
- B2M (beta-2-microglobulin)
- RPLP1 (ribosomal protein lateral stalk subunit P1)
- HSPA5 (heat shock protein family A (Hsp70) member 5)
- SCD (stearoyl-CoA desaturase)
- FTL (ferritin light chain)
- RPL23 (ribosomal protein L23)
- RPS24 (ribosomal protein S24)
- S100A10 (S100 calcium binding protein A10)
- RPL26 (ribosomal protein L26)
- RPS8 (ribosomal protein S8)
- EMP1 (epithelial membrane protein 1)
- HLA-A (major histocompatibility complex, class I, A)
- PABPC1 (poly(A) binding protein cytoplasmic 1)
- RPL34 (ribosomal protein L34)
- RPS3 (ribosomal protein S3)
- PDIA3 (protein disulfide isomerase family A member 3)
- GNAS (GNAS complex locus)
- CEACAM6 (CEA cell adhesion molecule 6)
- RPS19 (ribosomal protein S19)
- SLC38A1 (solute carrier family 38 member 1)
- TM4SF1 (transmembrane 4 L six family member 1)
- EPCAM (epithelial cell adhesion molecule)
- RPL19 (ribosomal protein L19)
- RPS16 (ribosomal protein S16)
- ACTG1 (actin gamma 1)
- RPS21 (ribosomal protein S21)
- INSIG1 (insulin induced gene 1)
- RPL11 (ribosomal protein L11)
- PGK1 (phosphoglycerate kinase 1)
- RPL12 (ribosomal protein L12)
- RPL9 (ribosomal protein L9)
- KPNB1 (karyopherin subunit beta 1)
- RPL37A (ribosomal protein L37a)
- TMEM123 (transmembrane protein 123)
- RPL36A (ribosomal protein L36a)
- ARL6IP1 (ARL6 interacting reticulophagy regulator 1)
- RPL28 (ribosomal protein L28)
- RPL30 (ribosomal protein L30)
- RPS27A (ribosomal protein S27a)
- LOC102724023 (glutamine amidotransferase class 1 domain containing 3B)
- RPS29 (ribosomal protein S29)
- RPLP0 (ribosomal protein lateral stalk subunit P0)
- IFI27 (interferon alpha inducible protein 27)
- YWHAB (tyrosine 3-monooxygenase/tryptophan 5-monooxygenase activation protein beta)
- RPS11 (ribosomal protein S11)
- WDR45B (WD repeat domain 45B)
- S100P (S100 calcium binding protein P)
- LCN2 (lipocalin 2)
- TMBIM1 (transmembrane BAX inhibitor motif containing 1)
- IFI6 (interferon alpha inducible protein 6)
- S100A9 (S100 calcium binding protein A9)
- ANXA2 (annexin A2)
- ATF5 (activating transcription factor 5)
- DSTN (destrin, actin depolymerizing factor)
- FDFT1 (farnesyl-diphosphate farnesyltransferase 1)
- HLA-E (major histocompatibility complex, class I, E)
- NDRG1 (N-myc downstream regulated 1)
- RPS12 (ribosomal protein S12)
- CHCHD2 (coiled-coil-helix-coiled-coil-helix domain containing 2)
- RPL38 (ribosomal protein L38)
- TRPS1 (transcriptional repressor GATA binding 1)
- RPL27 (ribosomal protein L27)
- RPL5 (ribosomal protein L5)
- RPLP2 (ribosomal protein lateral stalk subunit P2)
- LLGL2 (LLGL scribble cell polarity complex component 2)
- LOC112694756 (uncharaterized LOC112694756)
- RPL8 (ribosomal protein L8)
- RPS5 (ribosomal protein S5)
- FDPS (farnesyl diphosphate synthase)
- MYL12B (myosin light chain 12B)
- RPS20 (ribosomal protein S20)
- ATF7IP2 (activating transcription factor 7 interacting protein 2)
- HSPD1 (heat shock protein family D (Hsp60) member 1)
- RAB1A (RAB1A, member RAS oncogene family)
- PKM (pyruvate kinase M1/2)
- HLA-B (major histocompatibility complex, class I, B)
- RPL17-C18orf32 (RPL17-C18orf32 readthrough)
- RPL32 (ribosomal protein L32)
- UBB (ubiquitin B)
- EGLN3 (egl-9 family hypoxia inducible factor 3)
- EIF2S2 (eukaryotic translation initiation factor 2 subunit beta)
- RPL31 (ribosomal protein L31)
- HMGCS1 (3-hydroxy-3-methylglutaryl-CoA synthase 1)
- RPL7A (ribosomal protein L7a)
- RRBP1 (ribosome binding protein 1)
